# MAPK1 KD HUMAN GSE53394 SAMPLE 1321

Organism: Homo sapiens
Source: KEA3, kinase perturbations GEO library
Content: genes that change after a single kinase is perturbed (GEO study)

Genes (324):
PABPC1, SPDEF, HMGB3, TUBB6, PPP2CA, MXRA5, EIF3I, SLC25A3, CDK1, ZNF706, PSMG2, PPIA, CPNE3, CTNNB1, SLIRP, ACTR3, MDH2, TSPYL1, RPS9, DDX21, USP14, MYO5C, PMPCB, ACTR10, XPO1,
TMEM258, TMBIM6, RPL4, RPS25, COX5A, DCAF6, MGST3, RXYLT1, RPL10A, XRCC5, ACTB, ARL6IP1, RPS2, ENO1, YWHAQ, NIT2, NUTF2, NPM1, GOLPH3, NUCLEOLIN, PRC1, ANP32B, TUBA1A, HACD2, CFL1,
CSE1L, NAP1L1, KRT19, LTA4H, KRT8, SLC25A6, HSP90AB1, CYCS, ANK3, MCTS1, APOBEC3B, SLC25A5, NONO, PARK7, HNRNPR, CD47, MMADHC, ZWINT, BZW2, IQGAP1, APEX1, AASDHPPT, PFN2, NCOA4, EPM2AIP1,
GCH1, ACTR2, PSMC3, SLC38A1, RAP1B, HSPA1A, PMP22, STARD7, KYNU, SRSF2, WASHC5, HIGD1A, GTF2IP1, PPT1, DLD, EIF3E, HSPA8, ABAT, KRT81, PSMB4, DNAJC12, TRMT5, CNOT7, BAG3, DENR,
TBCB, ALDOA, COX7C, SFPQ, THOC7, ACSL3, CHCHD2, MTHFD1, PNRC2, HSPD1, PPP1R3C, RPS6, GATA3, SERINC5, S100A10, CAP1, ANXA2, VPS35, HSP90AA1, RPL5, HNRNPA1P10, HMGB2, H2AZ2, SRP9, TMSB10,
RNPEP, UBE2C, MORF4, TUBB3, PTMA, OLA1, CAPRIN1, HMGB1, IARS2, FBN2, SRP14, DDR1, ACTG1, RPLP1, SUMO3, PHB1, RPL15, PSMA4, PCNA, PNMA1, CCNB2, RPL28, KPNA2, CBX1, HNRNPA2B1,
EFEMP1, TOP2A, MATR3, DKK1, BCAS3, RPL41, RPL24, ACKR3, KRT18, ID2, PSMC6, ARPC1B, PCLAF, EEF2, PTTG1, H2AZ1, RAC1, CETN3, MTIF2, TPI1, SOD1, TOP2B, SCD, PPA1, GNG5,
RAB9A, TMEM106C, KLHDC2, EIF3D, NOL11, NUCKS1, RPL8, ENSA, RBBP7, HNRNPM, CSTA, PCMT1, DLGAP5, C1orf115, TUBB4B, RPL37, MATN2, PSMA3, CALM1, TACSTD2, ADIPOR2, CREG1, ASPM, DEK, RBMX,
BCLAF1, DSTN, MCUR1, VAPA, GAPDH, CD164, LAPTM4B, ATP5MC3, ID3, TUBA1B, ARPC1A, YWHAB, UBA2, CCT5, HNRNPAB, RACGAP1, NHP2, DAZAP2, CCT2, NEK7, SUB1, GTF3A, GSTM3, UXT, ATIC,
RPL17, HMGN2, RBM3, COX7A2L, LAPTM4A, RHOB, HSPA1B, LBR, PGK1, CSTB, HNRNPA1, PFDN4, RBM39, ATP1B3, CKS2, IMPDH2, ATP5PO, MIF, ZNF217, YWHAZ, PABPC3, PGAM1, DYNLRB1, RPL13A, TUBB,
ENY2, NBN, RPS17, RAB6C, DDT, IRAK1, BLVRB, RPL12, NOP53, UQCRB, ILF2, SERBP1, ETFA, BNIP3, OAT, YWHAH, CANX, PABPC4, XRCC6, RMDN1, DDX39A, RPL3, UBE4A, HLTF, UBC,
C11ORF48, MELK, PDCL3P4, RAB11A, DYNLL1, CCT3, TYMS, PSMA6, RHOA, HIPK1, MYL6, NRAS, RRM2, NELFCD, RPS26, HNRNPA3, DDAH1, PRPSAP1, RPL7A, HAX1, CDC20, RPA3, MYL12B, PSMD2, RPS8,
SRI, ID1, UBE2E1, SNRPE, TUBA1C, CDK2AP1, GMFB, KARS1, SLC35A1, PSMD14, NACA, GNG10, RPS4X, HPRT1, EIF3CL, RPS3, RACK1, H4C3, VBP1, RLIM, RPLP0, KPNB1, NME1-NME2, SATB1
